SB-269970
Homo sapiens, Enrichr library Proteomics Drug Atlas 2023

Set type: proteins whose abundance changes after treatment with a compound
Resource: https://www.nature.com/articles/s41587-022-01539-0

Up-regulated or higher (146):
- ACTN3 (actinin alpha 3)
- ALPK3 (alpha kinase 3)
- ANAPC11 (anaphase promoting complex subunit 11)
- ANKRD12 (ankyrin repeat domain 12)
- ANKRD44 (ankyrin repeat domain 44)
- ARHGAP23 (Rho GTPase activating protein 23)
- ARL13B (ARF like GTPase 13B)
- ASNSD1 (asparagine synthetase domain containing 1)
- AZGP1 (alpha-2-glycoprotein 1, zinc-binding)
- BCL9 (BCL9 transcription coactivator)
- BCORL1 (BCL6 corepressor like 1)
- CCDC85B (coiled-coil domain containing 85B)
- CENPH (centromere protein H)
- CEP70 (centrosomal protein 70)
- CEP72 (centrosomal protein 72)
- CHRAC1 (chromatin accessibility complex subunit 1)
- CNBP (CCHC-type zinc finger nucleic acid binding protein)
- CNNM1 (cyclin and CBS domain divalent metal cation transport mediator 1)
- COL17A1 (collagen type XVII alpha 1 chain)
- DCHS2 (dachsous cadherin-related 2)
- DEDD2 (death effector domain containing 2)
- DGKD (diacylglycerol kinase delta)
- DNAH12 (dynein axonemal heavy chain 12)
- DOCK10 (dedicator of cytokinesis 10)
- DTD2 (D-aminoacyl-tRNA deacylase 2)
- EIF1AX (eukaryotic translation initiation factor 1A X-linked)
- EIF1AY (eukaryotic translation initiation factor 1A Y-linked)
- EMC10 (ER membrane protein complex subunit 10)
- ENPP1 (ectonucleotide pyrophosphatase/phosphodiesterase 1)
- ERAP1 (endoplasmic reticulum aminopeptidase 1)
- F2RL1 (F2R like trypsin receptor 1)
- FAIM (Fas apoptotic inhibitory molecule)
- FAM86B2 (family with sequence similarity 86 member B2)
- FBXL15 (F-box and leucine rich repeat protein 15)
- FKBP4 (FKBP prolyl isomerase 4)
- GAS2L3 (growth arrest specific 2 like 3)
- GJC1 (gap junction protein gamma 1)
- GLRX (glutaredoxin)
- GNG5 (G protein subunit gamma 5)
- GOLGA4 (golgin A4)
- GON4L (gon-4 like)
- GRAMD1A (GRAM domain containing 1A)
- GUCD1 (guanylyl cyclase domain containing 1)
- H3C1 (H3 clustered histone 1)
- HAL (histidine ammonia-lyase)
- HIF1A (hypoxia inducible factor 1 subunit alpha)
- HMGN4 (high mobility group nucleosomal binding domain 4)
- HOXB4 (homeobox B4)
- HRAS (HRas proto-oncogene, GTPase)
- ICOSLG (inducible T cell costimulator ligand)
- IKBKG (inhibitor of nuclear factor kappa B kinase regulatory subunit gamma)
- IKZF5 (IKAROS family zinc finger 5)
- ISG20 (interferon stimulated exonuclease gene 20)
- JPT1 (Jupiter microtubule associated homolog 1)
- KDM5B (lysine demethylase 5B)
- KIF3B (kinesin family member 3B)
- LIN7A (lin-7 cell polarity scaffold A)
- LIPT2 (lipoyl(octanoyl) transferase 2)
- LRFN1 (leucine rich repeat and fibronectin type III domain containing 1)
- LRRC8B (leucine rich repeat containing 8 VRAC subunit B)
- MAP4K4 (mitogen-activated protein kinase kinase kinase kinase 4)
- MED29 (mediator complex subunit 29)
- MID2 (midline 2)
- MIER3 (MIER family member 3)
- MMP15 (matrix metallopeptidase 15)
- MOSPD3 (motile sperm domain containing 3)
- MPHOSPH9 (M-phase phosphoprotein 9)
- MRPL50 (mitochondrial ribosomal protein L50)
- MSL3 (MSL complex subunit 3)
- MT2A (metallothionein 2A)
- N4BP2L2 (NEDD4 binding protein 2 like 2)
- NCOR1 (nuclear receptor corepressor 1)
- NDOR1 (NADPH dependent diflavin oxidoreductase 1)
- NFE2L3 (NFE2 like bZIP transcription factor 3)
- NFIX (nuclear factor I X)
- NFKBIB (NFKB inhibitor beta)
- NFYA (nuclear transcription factor Y subunit alpha)
- NPHP3 (nephrocystin 3)
- NR1D2 (nuclear receptor subfamily 1 group D member 2)
- NSUN3 (NOP2/Sun RNA methyltransferase 3)
- PACS2 (phosphofurin acidic cluster sorting protein 2)
- PAK5 (p21 (RAC1) activated kinase 5)
- PALB2 (partner and localizer of BRCA2)
- PARD6G (par-6 family cell polarity regulator gamma)
- PI4K2B (phosphatidylinositol 4-kinase type 2 beta)
- PIMREG (PICALM interacting mitotic regulator)
- PLEC (plectin)
- POLR2M (RNA polymerase II subunit M)
- POTEE (POTE ankyrin domain family member E)
- PPIE (peptidylprolyl isomerase E)
- PPP1R2 (protein phosphatase 1 regulatory inhibitor subunit 2)
- PPP2R2D (protein phosphatase 2 regulatory subunit Bdelta)
- PPP3CB (protein phosphatase 3 catalytic subunit beta)
- PPP3CC (protein phosphatase 3 catalytic subunit gamma)
- PRKX (protein kinase cAMP-dependent X-linked catalytic subunit)
- PRSS12 (serine protease 12)
- PTP4A2 (protein tyrosine phosphatase 4A2)
- RAB8B (RAB8B, member RAS oncogene family)
- RAD54L (RAD54 like)
- RAMAC (RNA guanine-7 methyltransferase activating subunit)
- RCE1 (Ras converting CAAX endopeptidase 1)
- REL (REL proto-oncogene, NF-kB subunit)
- RHOA (ras homolog family member A)
- RITA1 (RBPJ interacting and tubulin associated 1)
- RMDN2 (regulator of microtubule dynamics 2)
- RNF5 (ring finger protein 5)
- ROS1 (ROS proto-oncogene 1, receptor tyrosine kinase)
- RPL26 (ribosomal protein L26)
- RWDD1 (RWD domain containing 1)
- RYK (receptor like tyrosine kinase)
- SAXO6 (stabilizer of axonemal microtubules 6)
- SH2B3 (SH2B adaptor protein 3)
- SHQ1 (SHQ1, H/ACA ribonucleoprotein assembly factor)
- SIGIRR (single Ig and TIR domain containing)
- SLC11A2 (solute carrier family 11 member 2)
- SLC35B1 (solute carrier family 35 member B1)
- SLC44A1 (solute carrier family 44 member 1)
- SLC4A11 (solute carrier family 4 member 11)
- SORT1 (sortilin 1)
- SPATA33 (spermatogenesis associated 33)
- SPNS1 (SPNS lysolipid transporter 1, lysophospholipid)
- SUCO (SUN domain containing ossification factor)
- SYTL3 (synaptotagmin like 3)
- TCEA2 (transcription elongation factor A2)
- TFAP2C (transcription factor AP-2 gamma)
- TMC6 (transmembrane channel like 6)
- TMSB10 (thymosin beta 10)
- TPM3 (tropomyosin 3)
- TPM4 (tropomyosin 4)
- TRIM23 (tripartite motif containing 23)
- TSC22D2 (TSC22 domain family member 2)
- TSNARE1 (t-SNARE domain containing 1)
- TSPYL2 (TSPY like 2)
- UBE2B (ubiquitin conjugating enzyme E2 B)
- UBE2W (ubiquitin conjugating enzyme E2 W)
- UCK1 (uridine-cytidine kinase 1)
- VCF1 (VCP nuclear cofactor family member 1)
- WASHC3 (WASH complex subunit 3)
- ZC3H12A (zinc finger CCCH-type containing 12A)
- ZCCHC10 (zinc finger CCHC-type containing 10)
- ZNF124 (zinc finger protein 124)
- ZNF480 (zinc finger protein 480)
- ZNF564 (zinc finger protein 564)
- ZNF611 (zinc finger protein 611)
- ZNF776 (zinc finger protein 776)
- ZWINT (ZW10 interacting kinetochore protein)

Down-regulated or lower (148):
- ZNF136 (zinc finger protein 136)
- SLC43A2 (solute carrier family 43 member 2)
- PTK6 (protein tyrosine kinase 6)
- ZNF623 (zinc finger protein 623)
- TBC1D22B (TBC1 domain family member 22B)
- RAD9A (RAD9 checkpoint clamp component A)
- ZNF724 (zinc finger protein 724)
- FMNL3 (formin like 3)
- TMEM200A (transmembrane protein 200A)
- SAYSD1 (SAYSVFN motif domain containing 1)
- KYAT1 (kynurenine aminotransferase 1)
- DOLPP1 (dolichyldiphosphatase 1)
- BAIAP2 (BAR/IMD domain containing adaptor protein 2)
- RNF111 (ring finger protein 111)
- DNAJB2 (DnaJ heat shock protein family (Hsp40) member B2)
- RHOD (ras homolog family member D)
- CDK18 (cyclin dependent kinase 18)
- F13A1 (coagulation factor XIII A chain)
- MCFD2 (multiple coagulation factor deficiency 2, ER cargo receptor complex subunit)
- RBM47 (RNA binding motif protein 47)
- PHKG2 (phosphorylase kinase catalytic subunit gamma 2)
- ATG4C (autophagy related 4C cysteine peptidase)
- GDF15 (growth differentiation factor 15)
- ZNF276 (zinc finger protein 276)
- PHC1 (polyhomeotic homolog 1)
- XBP1 (X-box binding protein 1)
- ZNF654 (zinc finger protein 654)
- PCMTD2 (protein-L-isoaspartate (D-aspartate) O-methyltransferase domain containing 2)
- NMNAT3 (nicotinamide nucleotide adenylyltransferase 3)
- RBPJL (recombination signal binding protein for immunoglobulin kappa J region like)
- LMOD1 (leiomodin 1)
- TMEM41B (transmembrane protein 41B)
- MMP14 (matrix metallopeptidase 14)
- STARD10 (StAR related lipid transfer domain containing 10)
- SFR1 (SWI5 dependent homologous recombination repair protein 1)
- AGPAT2 (1-acylglycerol-3-phosphate O-acyltransferase 2)
- TMCO6 (transmembrane and coiled-coil domains 6)
- CDK10 (cyclin dependent kinase 10)
- PUM2 (pumilio RNA binding family member 2)
- CES2 (carboxylesterase 2)
- DUSP6 (dual specificity phosphatase 6)
- CARD8 (caspase recruitment domain family member 8)
- KDM4D (lysine demethylase 4D)
- GABRQ (gamma-aminobutyric acid type A receptor subunit theta)
- KSR1 (kinase suppressor of ras 1)
- TMEM222 (transmembrane protein 222)
- PRKAA2 (protein kinase AMP-activated catalytic subunit alpha 2)
- PES1 (pescadillo ribosomal biogenesis factor 1)
- HYAL2 (hyaluronidase 2)
- RMDN2 (regulator of microtubule dynamics 2)
- BAZ2B (bromodomain adjacent to zinc finger domain 2B)
- OGG1 (8-oxoguanine DNA glycosylase)
- SIRT3 (sirtuin 3)
- ACY1 (aminoacylase 1)
- FGB (fibrinogen beta chain)
- CAPN15 (calpain 15)
- BICRAL (BICRA like chromatin remodeling complex associated protein)
- TACSTD2 (tumor associated calcium signal transducer 2)
- CASP10 (caspase 10)
- TNFAIP1 (TNF alpha induced protein 1)
- GREB1 (growth regulating estrogen receptor binding 1)
- UPRT (uracil phosphoribosyltransferase homolog)
- AGPAT4 (1-acylglycerol-3-phosphate O-acyltransferase 4)
- USB1 (U6 snRNA biogenesis phosphodiesterase 1)
- GPRC5A (G protein-coupled receptor class C group 5 member A)
- ATP9A (ATPase phospholipid transporting 9A)
- CALU (calumenin)
- SFXN5 (sideroflexin 5)
- ESYT2 (extended synaptotagmin 2)
- RNF26 (ring finger protein 26)
- SPATA31D1 (SPATA31 subfamily D member 1)
- CHCHD4 (coiled-coil-helix-coiled-coil-helix domain containing 4)
- PDE7A (phosphodiesterase 7A)
- KDELR2 (KDEL endoplasmic reticulum protein retention receptor 2)
- PLEKHJ1 (pleckstrin homology domain containing J1)
- SMIM12 (small integral membrane protein 12)
- ADM (adrenomedullin)
- ABCA7 (ATP binding cassette subfamily A member 7)
- BTG3 (BTG anti-proliferation factor 3)
- MYADM (myeloid associated differentiation marker)
- NOS3 (nitric oxide synthase 3)
- TMCC1 (transmembrane and coiled-coil domain family 1)
- ZHX3 (zinc fingers and homeoboxes 3)
- HIVEP2 (HIVEP zinc finger 2)
- PTEN (phosphatase and tensin homolog)
- UBE2F (ubiquitin conjugating enzyme E2 F (putative))
- ARHGEF4 (Rho guanine nucleotide exchange factor 4)
- CSRNP2 (cysteine and serine rich nuclear protein 2)
- PPP1R11 (protein phosphatase 1 regulatory inhibitor subunit 11)
- DAAM1 (dishevelled associated activator of morphogenesis 1)
- ARAP2 (ArfGAP with RhoGAP domain, ankyrin repeat and PH domain 2)
- UXT (ubiquitously expressed prefoldin like chaperone)
- ONECUT2 (one cut homeobox 2)
- SPEG (striated muscle enriched protein kinase)
- MREG (melanoregulin)
- LIPA (lipase A, lysosomal acid type)
- SULT1C2 (sulfotransferase family 1C member 2)
- BBS7 (Bardet-Biedl syndrome 7)
- BMPR1B (bone morphogenetic protein receptor type 1B)
- ACSL6 (acyl-CoA synthetase long chain family member 6)
- JRKL (JRK like)
- BHMT (betaine--homocysteine S-methyltransferase)
- IGFBP3 (insulin like growth factor binding protein 3)
- WDFY2 (WD repeat and FYVE domain containing 2)
- TMCO4 (transmembrane and coiled-coil domains 4)
- CELF1 (CUGBP Elav-like family member 1)
- UHMK1 (U2AF homology motif kinase 1)
- MGST3 (microsomal glutathione S-transferase 3)
- SEMA3C (semaphorin 3C)
- ZC3HAV1 (zinc finger CCCH-type containing, antiviral 1)
- ALG8 (ALG8 alpha-1,3-glucosyltransferase)
- VPS37A (VPS37A subunit of ESCRT-I)
- OASL (2'-5'-oligoadenylate synthetase like)
- MICB (MHC class I polypeptide-related sequence B)
- RAC3 (Rac family small GTPase 3)
- GPRC5B (G protein-coupled receptor class C group 5 member B)
- IFIT3 (interferon induced protein with tetratricopeptide repeats 3)
- PLCD1 (phospholipase C delta 1)
- CAPN6 (calpain 6)
- HM13 (histocompatibility minor 13)
- FBXL8 (F-box and leucine rich repeat protein 8)
- ZDHHC3 (zDHHC palmitoyltransferase 3)
- ATP6V0C (ATPase H+ transporting V0 subunit c)
- TMEM208 (transmembrane protein 208)
- SHANK3 (SH3 and multiple ankyrin repeat domains 3)
- PLEKHG6 (pleckstrin homology and RhoGEF domain containing G6)
- HSH2D (hematopoietic SH2 domain containing)
- AGTPBP1 (ATP/GTP binding carboxypeptidase 1)
- TRIB3 (tribbles pseudokinase 3)
- TYMP (thymidine phosphorylase)
- CYP51A1 (cytochrome P450 family 51 subfamily A member 1)
- RNF146 (ring finger protein 146)
- DET1 (DET1 partner of COP1 E3 ubiquitin ligase)
- TNFSF9 (TNF superfamily member 9)
- ITGAM (integrin subunit alpha M)
- NFYB (nuclear transcription factor Y subunit beta)
- MUS81 (MUS81 structure-specific endonuclease subunit)
- FSIP2 (fibrous sheath interacting protein 2)
- NFIA (nuclear factor I A)
- ZDHHC12 (zDHHC palmitoyltransferase 12)
- FRRS1 (ferric chelate reductase 1)
- ARL8A (ARF like GTPase 8A)
- B3GNT2 (UDP-GlcNAc:betaGal beta-1,3-N-acetylglucosaminyltransferase 2)
- ELOVL6 (ELOVL fatty acid elongase 6)
- TNFRSF10D (TNF receptor superfamily member 10d)
- FAM219A (family with sequence similarity 219 member A)
- NLRC3 (NLR family CARD domain containing 3)
- ZXDC (ZXD family zinc finger C)
